# metaraminol-3669

Organism: Homo sapiens
Source: Harmonizome dataset CMAP Signatures of Differentially Expressed Genes for Small Molecules
Set type: small molecule perturbation
Association: gene-small molecule associations by differential expression of gene following small molecule perturbation
Measurement: gene expression by microarray

Increased expression (99):
- ADAM23 (ADAM metallopeptidase domain 23)
- ADAMTS5 (ADAM metallopeptidase with thrombospondin type 1 motif 5)
- ADCK2 (aarF domain containing kinase 2)
- AHSG (alpha 2-HS glycoprotein)
- ANXA10 (annexin A10)
- AQP3 (aquaporin 3 (Gill blood group))
- ARHGDIG (Rho GDP dissociation inhibitor gamma)
- ARNT2 (aryl hydrocarbon receptor nuclear translocator 2)
- ATP10B (ATPase phospholipid transporting 10B (putative))
- ATP6V0A4 (ATPase H+ transporting V0 subunit a4)
- BAZ2A (bromodomain adjacent to zinc finger domain 2A)
- BCL2A1 (BCL2 related protein A1)
- BMP2 (bone morphogenetic protein 2)
- BRINP2 (BMP/retinoic acid inducible neural specific 2)
- CCR10 (C-C motif chemokine receptor 10)
- CD4 (CD4 molecule)
- CEACAM21 (CEA cell adhesion molecule 21)
- CEMIP (cell migration inducing hyaluronidase 1)
- CITED1 (Cbp/p300 interacting transactivator with ED-rich tail 1)
- CLEC4M (C-type lectin domain family 4 member M)
- CNTNAP2 (contactin associated protein 2)
- CSGALNACT1 (chondroitin sulfate N-acetylgalactosaminyltransferase 1)
- CXCL2 (C-X-C motif chemokine ligand 2)
- DIO2 (iodothyronine deiodinase 2)
- DMBT1 (deleted in malignant brain tumors 1)
- DUSP1 (dual specificity phosphatase 1)
- DYNC1LI2 (dynein cytoplasmic 1 light intermediate chain 2)
- ENG (endoglin)
- ENTPD7 (ectonucleoside triphosphate diphosphohydrolase 7)
- EPX (eosinophil peroxidase)
- ESR1 (estrogen receptor 1)
- F13A1 (coagulation factor XIII A chain)
- FLJ11710
- FOLR1 (folate receptor alpha)
- GK (glycerol kinase)
- GNAO1 (G protein subunit alpha o1)
- GRIP2 (glutamate receptor interacting protein 2)
- GRTP1 (growth hormone regulated TBC protein 1)
- H2AC16 (H2A clustered histone 16)
- H2BC14 (H2B clustered histone 14)
- HAL (histidine ammonia-lyase)
- HFE (homeostatic iron regulator)
- HLCS (holocarboxylase synthetase)
- IFI44L (interferon induced protein 44 like)
- IKZF1 (IKAROS family zinc finger 1)
- IL11 (interleukin 11)
- IL2RG (interleukin 2 receptor subunit gamma)
- ING4 (inhibitor of growth family member 4)
- INSL4 (insulin like 4)
- ISG20 (interferon stimulated exonuclease gene 20)
- KCNAB1 (potassium voltage-gated channel subfamily A regulatory beta subunit 1)
- KCNJ15 (potassium inwardly rectifying channel subfamily J member 15)
- LOC100287590
- LYRM9 (LYR motif containing 9)
- MADCAM1 (mucosal vascular addressin cell adhesion molecule 1)
- MEF2D (myocyte enhancer factor 2D)
- MEGF6 (multiple EGF like domains 6)
- MEOX2 (mesenchyme homeobox 2)
- N4BP1 (NEDD4 binding protein 1)
- NELL2 (neural EGFL like 2)
- NLRP3 (NLR family pyrin domain containing 3)
- NME5 (NME/NM23 family member 5)
- NOS1AP (nitric oxide synthase 1 adaptor protein)
- NOX1 (NADPH oxidase 1)
- NR4A2 (nuclear receptor subfamily 4 group A member 2)
- OXCT2 (3-oxoacid CoA-transferase 2)
- PCDHA5 (protocadherin alpha 5)
- PDE4B (phosphodiesterase 4B)
- PDE6B (phosphodiesterase 6B)
- PGLYRP4 (peptidoglycan recognition protein 4)
- PID1 (phosphotyrosine interaction domain containing 1)
- PLXND1 (plexin D1)
- PRKCE (protein kinase C epsilon)
- PTGES (prostaglandin E synthase)
- PTHLH (parathyroid hormone like hormone)
- RGS17 (regulator of G protein signaling 17)
- RIMS3 (regulating synaptic membrane exocytosis 3)
- RNF43 (ring finger protein 43)
- SEMA5A (semaphorin 5A)
- SERPINB3 (serpin family B member 3)
- SFTPB (surfactant protein B)
- SIGLEC8 (sialic acid binding Ig like lectin 8)
- SLC1A2 (solute carrier family 1 member 2)
- SLC2A4 (solute carrier family 2 member 4)
- SLC30A3 (solute carrier family 30 member 3)
- SOX21 (SRY-box transcription factor 21)
- SPANXC (SPANX family member C)
- SRSF7 (serine and arginine rich splicing factor 7)
- STARD8 (StAR related lipid transfer domain containing 8)
- STAT4 (signal transducer and activator of transcription 4)
- STC1 (stanniocalcin 1)
- SYN2 (synapsin II)
- TAF6L (TATA-box binding protein associated factor 6 like)
- TBC1D30 (TBC1 domain family member 30)
- TFR2 (transferrin receptor 2)
- TRIM3 (tripartite motif containing 3)
- TSKS (testis specific serine kinase substrate)
- USP46 (ubiquitin specific peptidase 46)
- ZNF235 (zinc finger protein 235)

Decreased expression (96):
ACAD10, ADRB2, ALDH2, BDKRB1, BIRC3, CACNA2D2, CAMKMT, CCN2, CD101, CDH7, CDK20, CDKL3, CDON, CLBA1, CNKSR1, CTDP1, DBR1, DDB2, DGCR11, DNAJA4, DNAJC28, DRC4, DSCAM, EPN1, FSD1,
GAL3ST4, GALK1, GBX2, GJA8, GLS2, H1-6, H4C4, HDAC11, HDAC9, HIVEP3, IFIT2, IL22, INHBB, IRAK4, KBTBD4, KCNB1, KIAA1549L, KRT15, LAMC3, LAX1, LINC00260, LOC257152, LRRK1, MAK, MAL,
MBNL3, MLYCD, MNT, MXRA8, MYO1D, NFKBIL1, NIPAL2, NOL10, NPFFR1, NPY1R, NR3C2, PARPBP, PDLIM2, PEX26, PIM2, PPP2R3B, PRR15L, PTGER2, RABL6, RIGI, RNF126P1, RNF146, ROM1, RPA4, SAYSD1,
SCD5, SCN8A, SERPINE1, SGK2, SLC39A7, SLC46A3, STAB2, SUZ12P1, THRAP3, TMEM209, TMEM212, TMEM53, TUBA3C, UNC93B1, USP20, WNT7A, WT1-AS, ZBTB22, ZNF415, ZNF749, ZNF93
